Organism: Rattus norvegicus
Source: Enrichr library DrugMatrix
Set type: genes differentially expressed in rat or human cells and tissues after a compound
Resource: https://ntp.niehs.nih.gov/drugmatrix/

Up-regulated or higher (364):
Tmem50b, Ezr, Dusp7, Sdhd, Fh, Guk1, Mif, Cd63, Chdh, Acaa1b, Smco4, Dlat, Tpp1, Atp1b3, Lzts2, Txnip, Slc4a4, Bex3, Ccdc47, Eci3, Med1, Slc7a7, Sptbn1, Slc3a2, Pcbp1,
Cltc, Pnp, Atp6ap2, Ctsd, Trappc6a, Cnpy3, Pdia3, Lamtor1, Ctdsp1, Cyp51, Wnk1, Jup, Pah, Dapk1, Atp5pb, Igsf11, Slpi, Cxcl16, Adora3, Cbs, Hmgn1, Inhbe, Abcc4, Tomm22, Adam10,
Atad1, Atp5mc2, Snx6, Nptxr, Oxa1l, Acsm2, Fth1, Hibadh, Vdac2, Tollip, Gclc, UGT1A6, Apcs, Dek, Kiaa1191, Ptgds, Clcn1, Akr7a3, Chst10, Cox5a, Cxcl12, Atp6v1a, Arf5, Pdcd7, Selenbp1,
Atp5po, Git1, Gldc, Crtap, Capn15, Thada, Camta2, Cisd1, Cux1-ps1, Rhcg, Cth, Atp5f1c, Adh1c, Tubb4b, Sars1, Folr1, Dpp7, Cmpk1, Sult1c2a, Pkp4, Glmp, Dusp2, Acadm, Ak3, Nr2f2,
Lamp1, Ninj1, Tmed10, Igfbp3, Gadd45a, Galnt11, Coa5, Clp1, Selenop, Klk1b3, Kcna2, Dmgdh, Hipk1, Nherf1, Smpd1, Tram1, Npc2, Eif4g2, Ciapin1, Calb1, Adipor2, Ewsr1, Mrfap1, Zfand6, Tpcn1,
Tpm4, Trim28, Acox1, Gpx3, Hmga2, Banf1, Vapb, Sec11a, Arid2, Rab11b, Slc48a1, Hp1bp3, Rtl8a, Slc6a8, Prph, Plekhb2, Rnf5, Tpt1, Phb2, Ces1c, Hcfc1r1, Myh9, Pawr, Prdx1, Ehhadh,
Acsl1, Ephx1, Cpq, Uap1l1, Rack1, Ghdc, Id2, Scn4a, Pabir1, Nedd4, Lrpap1, Scamp2, Gatm, Hnrnpk, Eef1b2, Taldo1, Id3, Ppp2r1b, Shmt2, Chpt1, Psat1, Usp5, Rmnd5a, Dgkg, Glod5,
Me1, Serp1, Smad4, Mtmr6, Efr3a, Ak4, Hand1, Abhd14b, Fads1, Psma1, Tmem205, Pgrmc1, Acta2, Cyp2e1, Hnrnpf, Popdc2, Litaf, Plau, Sert1, Slc9a3, Klf9, Bzw1, Slc22a1, Sgta, Tatdn2,
Slc25a10, Prdx2, Egf, Dstn, Pgam1, Csad, Pbld1, Furin, LOC120102456, Nlrp6, Slc7a9, Fbxw11, Espn, Scd2, Uso1, Etnk1, Csde1, Abhd17c, Clic4, Mmp2, Pllp, Slc25a3, Dcxr, Ptprj, Aldh6a1,
Degs1, Mag, Cd74, Itgb1, Stard7, Gstt3, Mpst, Rbpms2, Strn4, Gdi2, Herpud1, Fbp1, Anpep, Ndufa3, Mgst1, Dio1, Nr2f6, Slc2a2, Wdr83os, Pgk1, Tmed2, Col4a1, Ctbp1, Kctd6, Wbp2,
Psmd3, Pgap6, Sumo3, Slc38a2, Dazap1, Glb1, Srsf5, Cltrn, Cdk19, Ddx6, Sc5d, Tsc22d1, Ppp1cc, Gstp1, Gnb1, Copa, Timcc, Npm1, Tst, Hpn, Tubb5, Hypk, Slc3a1, Ranbp1, Bckdk,
Vps51, Palm2akap2, Nlgn2, Rida, Baat, Tmbim6, Tacr1, Ndrg1, Pcsk7, Mrps5, Maf, Micos10, Slc22a5, Cyb5a, G0s2, Rai14, Cryab, Slc27a2, Slc6a18, Umod, Kctd9, Slc37a4, Snx3, Echs1, Larp4b,
Gabarap, Canx, Emc3, Atp1b1, Sypl1, Hrg, Anapc2, Tsku, Hsd11b2, Msmo1, Ephx2, Sf3b2, Maf1, Rere, Ggh, Acyp1, Copz1, Ivns1abp, Zc3h7b, Perp, Smad5, Tns1, Nme1, Zfp638, Pecr,
Plekha1, Tmt1a, Cfl1, Ppp2ca, Mbd3, P4hb, RT1-Da, Ddx27, Map2k1, Grn, C1qbp, Dhtkd1, Ctsc, Pts, Atp5mc3, Bri3, Rnf10, Gk, Mgat3, Rbm8a, Ugdh, Sec31a, Ldhal1, Usp2, Pdk2,
C17h6orf62-ps1, Atp6v0e2, Calm3, Ppm1b, Plpbp, Comt, Tgm2, Kmo, Prkd3, Atp5f1d, Fbxw5, Copg1, Rraga, Ldhb

Down-regulated or lower (236):
Acaa2, Acadl, Acadvl, Acsl4, Acy1, Adamtsl4, Auh, Akr1a1, Alcam, Anapc11, Ankrd10, Ankrd13c, Anxa1, Arhgap8, Arl2bp, Arl6ip5, Atp2b1, Atp5mc1, Atp5mf, Atp6v1f, Baz1b, Bckdhb, Bkgd, Bola1, C13h1orf116,
Calml4, Cavin2, Ccdc17, Ccl6, Cdc50a, Cdipt, Chchd3, Chmp5, Churc1, Clcnka, Clns1a, Cmbl, Commd8, Cops4, Cops6, Cotl1, Cox7b, Crb3, Ctla2a, Ctnnal1, Ctsh, Cxxc5, Cycs, Dcn, Decr1,
Defb1, Diaph1, Dnajc15, Dnpep, Dus1l, Echdc2, Eif5, Emc10, Enpep, Epcam, Erlin1, Esd, Ethe1, Fahd2a, Fbln5, Fbxo9, Flna, Fmc1, Fst, Fuom, Fxyd2, G6pc1, Gbe1, Gc, Gpx8,
Grhpr, Grpel1, Gsta2, Gsta3, Gucy1b2, H1f0, Haao, Hao2, Hspa8, Hspe1, Ibsp, Icam2, Igfbp5, Inmt, Itm2c, Kdelr2, Khk, Kifc1, Krt7, Lage3, Lamtor2, Laptm4b, Ldhd, Lhpp, Lias,
LOC103690178, LOC302085, LOC494529, LOC690109, Lrp2, Luc7l2, Macrod1, Mdh2, Mpc1, Mpnd, Mrpl16, Mrpl28, Mrpl32, Mrpl43, Mrpl53, Mrpl9, Mrps23, Mrps30, Mrps33, Mrps7, Msrb1, Mtarc2, Mxd4, Naxd, Ncbp1,
Ndufa10l1, Ndufa5, Ndufb8, Ndufv2, Nedd4l, Nedd8, Nfe2l2, Nid2, Nme2, Nomo1, Nrep, Nudt4, Osgin1, Pacc1, Park7, Pcolce, Pdcd6ip, Pdpk1, Pfdn5, Pgcka1, Pitpnb, Pmpca, Ppp1r1a, Psma2, Psma5,
Psma6, Psmb3, Psmb7, Psmc2, Psmd6, Psme1, Psme2, Rab29, Rarres2, Rbis, Rbp1, Retsat, RGD1564906, Rhoc, Rmi1, Rnaset2, Rnf128, Rpl12, Rpl21, Rpl23, Rpl32, Rpl35a, Rpl39, Rps10, Rps11,
Rps15, Rps17, Rps19, Rps20, Rps3a, Rps6, Rpsa, S100a16, S100a4, Samm50, Sar1b, Scrn2, Sdf4, Selenof, Selenoh, Selenow, Slc22a12, Slc25a30, Slc25a4, Slc7a12, Snrpel1, Sod1, Son, Sparc, Spp1,
Srsf3, Stn1, Stt3b, Sub1, Taf4, Tagln, Tagln2, Tardbp, Tbca, Tff3, Tgoln2, Thap3, Timm10, Timm8a1, Tmed7, Tmem141, Tmem204, Tmem256, Tmem50a, Tnc, Tpm2, Tspan3, Ttc1, Tyrobp, Uba2,
Ube2g2, Ubl3, Uqcc2, Uqcrh, Urod, Use1, Vegfa, Washc3, Yipf1, Yju2b, Zfp36l1

Gene set: Sulfaphenazole-1695 mg/kg in Water-Rat-Kidney-1d
